Gene list: Propranolol-175 mg/kg in Water-Rat-Heart-5d
Species: Rattus norvegicus
Database: Enrichr library DrugMatrix
Set type: genes differentially expressed in rat or human cells and tissues after a compound
Resource: https://ntp.niehs.nih.gov/drugmatrix/

Up-regulated or higher (310):
Rps17, Rps15, Rxrg, Sirt5, Chst10, Pgm2, Folr1, Dennd5a, Clpp, Popdc1, Nme2, Gypc, Ghdc, Anxa5, Kcnt1, Lamtor1, Sesn1, Pcmtd2, Nrbp1, Retsat, Ndufs7, Gclm, Psme1, Mrpl32, Bola1,
Acadvl, Psma6, Cox14, Rcan2, Grpel1, Ptp4a3, Spink8, Clic2, Med1, Efnb3, Dmac1, Anxa1, Tnfsf12, Fh, Jtb, Ccnd2, Cycs, Npm1, Hipk2, Psmd11, Tcf4, Rtn2, Cmc1, Gsta2, Slc25a3,
Slpi, Hdgfl2, Asic3, Dapk1, Phlda1, Parm1, Timm23, Map2k5, Stmp1, Per1, Lmo4, Mrpl42, Cox17, Txnip, Ppp4r3a, Got2, Eif4e2, Ndrg4, Rpsa, Rnf166, Polr2f, Idh3g, Tob2, Rpl10a, Casq2,
Decr1, Prdx1, Gmpr, Ptges2, Akr1b1, Ppp2r1b, Cebpd, Eif2b4, Dhrs7c, Dnajc15, Mrpl18, Ppif, Sgcb, Rps10, Pdk4, Msrb1, Crat, Plrg1, Map1a, Trir, Cdh13, Acaa2, Rpl10, Ndufb8, Lrpprc,
Ola1, Ndufa10l1, Timp4, Schip1, Tsc22d4, Trim63, Psmb3, Ppp1ca, Pdk1, Btg2, Tmem126a, Fth1, Mrps18b, Crym, Acta1, Lias, Akr1a1, Rangrf, Usp2, Itgb1bp2, Cox6a2, Vim, Vps51, Neurl2, Ctsd,
Echs1, Hcfc1r1, Psme2, Fmc1, Ppm1a, Gdi2, Tefm, Phospho1, LOC100125365, Acsl1, Atp5mf, Capn15, Ppp1cc, Cstb, Unc119, Isca1, Obscn, Acads, Slc4a1ap, Apoo, Cdkn1a, Uqcc2, Slu7, Atp5pb, Dsp,
Adora3, Rex1bd, Emc6, Pla2g5, Bach1, Mrps23, Fkbp1a, Trappc2l, Tuba1b, Mlycd, Hrg, Urod, Iqsec2, Miga2, Mrps5, Ccl5, Pgap6, C1qa, Ndufs2, Rab11b, Kmt2b, Arid2, Hspe1, Clns1a, Mmp2,
Ctsh, Vps29, Plpp7, Use1, Smim7, Nedd4, Gabarap, Tle5, Mpst, Ibsp, Bri3, Nlgn2, Psmc2, Glod5, Cd63, Cd36, Acadl, Bola3, Atp6v1f, Cyp4b1, Cidea, Me3, Bsg, Atp5f1d, Atp5po,
Armc8, Lmod2, Aqp7, Gpihbp1, Popdc2, Rpl6, Kcnj8, Vps25, Tnnt2, Zfp36, Gadd45a, Gldc, Pmm2, Tmed2, RGD1561181, Pln, Dlat, Slc25a20, Psmc4, Psma1, Tmem223, Mgat3, Faap24, Prodh1, Naxe,
Hspb6, Tnf, Tacr1, Pabir1, Mrps24, Hacd1, Coq3, C1qbp, Ndufa3, C7h8orf82, Ndufb10, Ubl4a, Rack1, Lamp2, Ptgr1, Cox5a, Herpud1, Unc5a, RT1-Da, Alas1, Mpc1, Rab3a, Uqcc1, Atp5mc2, Pdk2,
C20h6orf136, Ivns1abp, Prdx2, Cox18, Eci3, Sert1, Hmga2, Mdh2, Cisd3, Gipc2, Plin3, Ppfibp1, Adra1b, Ubqln4, Csrp1, Col4a1, Spry1, Ppp1r18, Cope, Dcxr, Shank3, Dstn, Snapin, Tmem82, Ndufaf3,
Tpsb2, Depp1, Rab11a, Pecr, Mrpl9, Araf, Cpt2, Gatad2b, Mcrip2, Ppargc1a, Hacd2, Ak3, Psmc1, Rpl32, Gstp1, Rpl12, Slc2a4, Baat, Rpl39, Phlda3, Uqcrc2, Hadh, Nfyc, Acot13, Kcna2,
Smyd2, Ccng1, Ccdc12, Irf9, Tst, Mdh1, Eif4a1, Csrp3, Enc1, RT1-DMb

Down-regulated or lower (289):
Abra, Acadm, Acat1, Acss2, Acta2, Actr10, Afg3l2, Aifm1, Akap17a, Akt2, Alas2, Aldh6a1, Amfr, Anapc5, Ankrd10, Anp32e, Arf4, Arl2bp, Atp1b1, Atp5f1a, Atp5f1c, Atp5mc3, Atp6v0b, Atp9b, Azi2,
Babam2, Bag1, Bag2, Bag3, Bckdhb, Bmal1, Btbd1, Btbd2, Btf3, Bzw2, C18h18orf32, Calm3, Card19, Ccdc141, Ccdc47, Ccn2, Ccni, Cd74, Cdk11bl1, Cdv3l1, Cfl1, Cggbp1, Chmp5, Chordc1, Churc1,
Cisd1, Clpx, Cltc, Clu, Coa5, Copa, Cops6, Coq10a, Cox10, Cox7a2l, Cox7b, Cpt1b, Cs, Csde1, Ctbp1, Ctnnal1, Cul3, Cxcl12, Cxxc5, Dcn, Dkk3, Dnpep, Dock9, Dram2, Dusp3,
Dync1i2, Dynll1, Eef1b2, Efr3a, Egln1, Eif5, Eln, Emc2, Esd, Etfb, Fam111a, Fam120a, Fam162a, Fat1, Fez2, Fgl2, Fhl1, Fhl2, G0s2, G3bp2, Gars1, Gbe1, Gja1, Glul, Gnb1,
Golga7, Gpbp1, Gpc1, Gtf2h5, Hadhb, Hbs1l, Hibadh, Hmgn1, Hmgn3, Hnrnpk, Hprt1, Hspa5, Hspa8, Hspb7, Ilk, Immt, Inha, Inpp5a, Itga7, Kank1, Klhl41, Kpna3, Krcc1, Lamp1, Larp4b,
Ldb3, Ldha, Ldhal1, LOC120102456, LOC685548, LOC690109, Lrp1, Lrrfip2, Lsm14a, Ltbp4, Macrod1, Maf1, Mfge8, Mfn2, Mgp, Micos10, Mims1, Mlip, Mmp14, Mrfap1, Mrpl28, Mrpl41, Mrpl45, Mrps30, Mtm1,
Mtmr2, Mtx2, Myadm, Mybpc3, Nap1l4, Napa, Ndufa5, Ndufb5, Nexn, Ngdn, Nisch, Nomo1, Nrep, Nudt4, Optn, Osbpl9, Pacc1, Pacsin2, Pcbp1, Pcsk6, Pcsk7, Pde4b, Pde4dip, Pdia3, Pdlim3,
Penk, Perp, Phb2, Pkig, Plcg1, Plec, Plk2, Pnrc1, Pole4, Postn, Ppp1cb, Ppp1r3c, Ppp2ca, Ppp2cb, Prkar1a, Prph, Prps1, Psmd2, Ptpn11, Pts, Qki, Ran, Rbbp7, Rbm18, Rbpms,
Rere, RGD1565889, Rhot1, Rmnd5a, Rnf10, Rnpep, Rpl23, Rpl29, Rps11, Rps19, Rps20, Rps8, Rrad, Rsad2, Rtl8a, Scn7a, Sdcbp, Sdhb, Selenop, Serbp1, Sf3b2, Sh3bgr, Slc12a7, Slc25a30, Slc25a4,
Slc35f5, Slc38a2, Smad5, Smap2, Snw1, Snx3, Snx5, Sorbs1, Sorbs2, Sox18, Sparc, Sparcl1, Spop, St3gal6, Stat3, Suclg1, Sulf2, Sypl1, Tardbp, Tbca, Tceal8, Tcp1, Tfam, Tgm2, Timm10,
Tjp1, Tm9sf2, Tmcc2, Tmem147, Tmem204, Tmem256, Tmem38a, Tmem65, Tnni3, Tns1, Tpm1, Tpm2, Tppp3, Tpt1, Trappc13, Tsc22d1, Tsen34, Tspan3, Tubb4b, Txlnb, Txn1, Uba2, Ube2b, Ube2g2, Ube2j2,
Ucp2, Usp28, Usp5, Vdac2, Vdac3, Vegfa, Wdr1, Wls, Xirp1, Ybx3, Ywhah, Zfand6, Zfp330, Zfp36l1
